# SB 216763 176158 human GSE19736 sample 3266

Organism: Homo sapiens
Source: Enrichr library Drug Perturbations from GEO
Set type: genes differentially expressed after treatment with a drug or compound
Resource: http://www.ncbi.nlm.nih.gov/geo/

Up-regulated or higher (330):
ABAT, ABCA7, ABCC2, ACAD11, ACER3, ACRBP, ACSF2, ADA2, ADCY10P1, ADGRE4P, AGTPBP1, AHCYL2, ALCAM, ALOX5AP, AMPD3, AMY1A, AMY2B, AMZ2P1, ANKRD18A, ANKRD20A1, ANKRD20A2P, ANKRD20A3P, ANO8, ARHGAP15, ARPC4-TTLL3,
ARRDC3, ASAH1, ATF7IP2, ATG16L2, ATG4C, ATP10D, ATP6V1A, ATP7A, ATXN1, B2M, BBS10, BBS2, BCL6, BLNK, BLTP1, BMPR2, BTN2A2, C14orf93, C18orf32, C1RL, C6orf163, CACNA1E, CAMLG, CARF, CCDC146,
CCNI, CD101, CD300LF, CD36, CD37, CD4, CD47, CD48, CD68, CD74, CD84, CFAP70, CHD2, CIMAP1B, CPEB4, CREB5, CRYBG1, CSF3R, CSNK2A2, CSTA, CTNND1, CTSS, CYP2B7P, DAPP1, DCP1B,
DMXL1, DNAJC28, DNASE1L1, DNASE2, DST, DTNA, DYM, EFHC1, ELMO1, ELOVL3, ENPP2, EPB41L4A-AS1, EPCIP-AS1, ERV3-1, EVI2A, EVI2B, FAM135A, FAM151B, FAM220A, FBXO16, FFAR4, FGD2, FGGY, FGL2, FIG4,
FLJ42627, FLVCR2, FRRS1, FYB1, GBA1LP, GBGT1, GCNT1, GFRA2, GIMAP2, GM2A, GNPDA1, GPAT3, GPR141, GPR65, GRAMD2B, GSDMB, GSTM2, GTF2IRD2B, HACD4, HERC2P3, HERC2P9, HEXB, HIPK2, HLA-DMA, HPD,
HPS1, IFI30, IFIH1, IGF1, IGFLR1, IL10RA, IL18, IPCEF1, ITGB7, JAML, KCNE3, KLHDC1, KLHL3, KMT2C, KRCC1, LAMP1, LETMD1, LHFPL2, LIMA1, LINC00174, LINC00324, LOC100128288, LOC100131581, LOC100131860, LOC101060321,
LPAR2, LRMDA, LRRC37A2, LRRC37A3, LRRC37A4P, LTA4H, LY86, LYZ, MALAT1, MANBA, MAP4K1, MCMDC2, MCOLN2, MEFV, MIR570HG, MMP19, MNDA, MR1, MYO15B, MYO5A, MYOM1, NABP1, NAIP, NBAS, NBR2,
NCAM2, NCF2, NCF4, NEU1, NHSL2, NKG7, NLRC4, NMNAT1, NPC1, OLFML3, OTULINL, P2RX4, PADI2, PAPSS1, PARP9, PATL2, PCNX1, PHF21A, PILRA, PIP4P2, PIP5K1A, PITPNC1, PLD1, PLD3, PLPP1,
PLSCR1, PLXDC2, POLR1HASP, PRCP, PRDM1, PRKAR2B, PRKCB, PSAP, PSD3, PTPN22, PTPRC, PUS10, QSOX1, R3HDM2, RASGRP4, RCAN3, RCBTB2, RCN1, RCOR3, RENBP, RFX8, RHOT1, RHOU, RNF130, RNF213,
RNU105C, RPL28, RPL31, RPL34-DT, RPRD2, RSAD2, RSRP1, SAMD9L, SAT1, SAT2, SCARB2, SCARNA9, SCIMP, SEC31B, SENP7, SERINC5, SESN3, SEZ6L2, SGTB, SIDT2, SIGLEC10, SIGLEC6, SIRPB2, SLC15A2, SLC17A5,
SLC1A3, SLC25A20, SLC35D2, SLC37A2, SLC38A6, SLC46A3, SLC68A1, SLC7A11, SLC8A1, SLC9B1, SLX4IP, SNHG32, SNORD116-1, SNORD116-23, SNORD116-24, SNORD116-8, SNORD116-9, SNORD64, SNX29P1, SORL1, SP110, SPMIP4, SPTAN1, SSBP2, ST14,
ST3GAL2, ST8SIA6, STAC3, STAT2, STXBP1, SYCP2L, TAF12, TAS2R3, TAS2R4, TBC1D3, TBC1D3B, TBC1D3H, TCAIM, TEX19, THG1L, TIMP2, TLR6, TMEM144, TMEM62, TNFAIP2, TNFSF13B, TPTE2, TRAF3IP2, TRAF3IP3, TRAK2,
TRIM38, TSTD1, TTC39B, TXK, TYROBP, USO1, VIT, VPS8, XAF1, ZBED11, ZC3H6, ZFAS1, ZFYVE16, ZMAT1, ZMAT3, ZNF137P, ZNF226, ZNF280D, ZNF366, ZNF404, ZNF429, ZNF555, ZNF573, ZNF581, ZNF641,
ZNF737, ZNF846, ZNF847P, ZSCAN30, ZYG11B

Down-regulated or lower (270):
ACAT2 ACSL1 ACSL3 ACVR2B ADGRA3 AGMO AHSA1 AKR1C2 ALDH1B1 ALOX12 ANKRD18DP ANKRD22 ANKRD28 APBB1 ARHGAP21 ARHGAP44 ARL4C ASF1B AUNIP B4GALT2 BEX1 BICDL1 BLM BRCA1 BRIP1
BUB1B CASTOR2 CCDC28A CCL2 CCM2 CCNA2 CCNE2 CCPG1 CCR2 CD151 CD180 CD38 CDC25A CDC42EP3 CDC45 CDC6 CDCA4 CDK2 CENPH CENPK CENPM CENPU CENPV CEP76 CHAF1A
CHAF1B CHRNA5 CIP2A CLSPN COQ8A CTDSPL CYP4Z2P CYP51A1 CYTIP DBN1 DCUN1D5 DDIAS DENND11 DERL3 DHCR24 DHCR7 DIAPH3 DPH2 DTL DUSP6 E2F2 E2F8 EAPP EBP ECE1
EGR1 EHD1 EMP2 ERCC6L ERO1A ESCO2 ETV4 ETV5 EXO1 EXOSC5 EZR F2RL3 FABP5P3 FADS2 FAM32A FAR2 FBXO32 FEN1 FOLH1 FOS GGT5 GINS1 GINS2 GINS3 GINS4
GK GMEB1 GMNN GOLGA8N GOLGA8O GPR84 GPT2 H1-5 H2AC4 H2AZ1 H3C12 H4C14 H4C15 HELLS HERPUD1 HMGCS1 HNRNPAB HPDL HSPA1A HSPA1B HSPA4L HSPE1 IGLL1 IL1RAP IL3RA
INSIG1 ISYNA1 ITGA5 ITGA6 ITGB5 JADE2 KCNN4 KIF21B KLHDC3 KLRC4-KLRK1 LACC1 LDLR LGALS12 LMO2 LOC100130876 LOC283588 LOC388022 LPCAT1 LRP8 LY6E LYAR LZTFL1 MAD2L1 MCAT MCM10
MCM2 MCM3 MCM5 MCM6 MCM7 MCM8 MIR155HG MIR19B1 MIR221 MIR223 MNS1 MOCS3 MRTO4 MSH2 MSH6 MSMO1 MSN MTBP MYBL2 MYC NASP NCAPD3 NCF1 NCS1 NDRG1
NLRP3 NOL6 NR1D2 NUF2 OCSTAMP ORC6 PAIP2 PALS2 PBK PDCD4 PDK1 PFKP PIGW PIH1D1 PIM1 PIM2 PLK4 PLXNA1 POLR3H PPP1R27 PREB PRPS1 PRSS40A PSAT1 PSMC3IP
PTPRE PTTG1 PUS7 RAB18 RAD51 RAD51AP1 RANBP1 RASGRP2 RB1CC1 RFC2 RFC3 RHBDL3 RNF144A RPS6KA5 RRM2 RRP12 SDF2L1 SEL1L3 SERPINB8 SFXN1 SHCBP1 SINHCAF SLC27A2 SLC2A1 SLC2A5
SLC38A2 SLC38A5 SLC39A14 SLC7A5 SLCO4A1 SLFN12L SMC2 SNORD14C SNORD14E SPC24 SPC25 SPIN4 SPRR2D SQLE ST8SIA4 SYT2 TAF4B TCTN2 TDRKH TENT5C TEX30 TFAM TFB2M TFDP2 TFRC
TIMP3 TK1 TLR2 TNF TOE1 TRIP13 TRMT10C TUBA4A TWNK UBALD1 UBALD2 UBE2T UNG UTP15 WDR48 WT1 WT1-AS XBP1 ZNF367 ZWINT

Study: GSE19736
